Organism: Homo sapiens
Source: Harmonizome dataset Tahoe Therapeutics Tahoe 100M Perturbation Atlas
Set type: drug perturbation
Association: gene-drug perturbation associations by differential expression of gene following drug perturbation
Measurement: gene expression by RNA-seq

Increased expression (100):
SERPINE1 STC1 WWTR1 ITGA2 CD44 TM4SF1 UBC ST3GAL1 SMAD3 TFPI LOXL2 FTH1 AHNAK MTSS1 DPYSL3 HMGA2 GAPDH INHBA ERRFI1 PHLDA1 KLF7 MAP4K4 ECE1 HAS2 MICAL2
DUSP6 PPFIBP1 IFI6 COL1A1 PLEC EXT1 HSP90AB1 VMP1 DOCK5 COL6A3 MYH9 ENO1 OSMR SIPA1L3 DCBLD2 ANTXR2 TIMP1 PARP14 MX2 ITGA3 CD59 VIM SEPTIN9 IGFBP7 NPC1
NRP1 LOC112694756 ABLIM3 SYNJ2 NAV1 ASPH IL6 ZBTB38 PLAUR SOCS5 RFX8 GOLPH3 LAMC1 ADAM19 FAM20C KIAA1217 EPN2 BACE2 ANKRD12 ITGB5 NAV2 SENP5 PLSCR1 SH3PXD2B ATP13A3
KLF6 MYO9B SGIP1 SDC4 ATXN10 ARHGAP29 ANGPTL4 NOTCH2 FLNB PKM NRIP1 CNOT12 VEGFA CLMP SMG6 HSPA8 GPAT3 LDHA DLGAP4 BMERB1 DAB2 LAMA5 TAPBP RASA3 PHLDB2

Decreased expression (100):
- HSPA5 (heat shock protein family A (Hsp70) member 5)
- IGFBP3 (insulin like growth factor binding protein 3)
- CADM1 (cell adhesion molecule 1)
- CDH13 (cadherin 13)
- HSP90B1 (heat shock protein 90 beta family member 1)
- NDRG1 (N-myc downstream regulated 1)
- SPOCK1 (SPARC (osteonectin), cwcv and kazal like domains proteoglycan 1)
- PABPC1 (poly(A) binding protein cytoplasmic 1)
- SPARC (secreted protein acidic and cysteine rich)
- FTL (ferritin light chain)
- RPS6 (ribosomal protein S6)
- GBE1 (1,4-alpha-glucan branching enzyme 1)
- KCNMA1 (potassium calcium-activated channel subfamily M alpha 1)
- RPS8 (ribosomal protein S8)
- NAMPT (nicotinamide phosphoribosyltransferase)
- TIMP3 (TIMP metallopeptidase inhibitor 3)
- ERO1A (endoplasmic reticulum oxidoreductase 1 alpha)
- FNDC3B (fibronectin type III domain containing 3B)
- SLC39A14 (solute carrier family 39 member 14)
- QKI (QKI, KH domain containing RNA binding)
- ZFAND3 (zinc finger AN1-type containing 3)
- ACTG1 (actin gamma 1)
- NALF1 (NALCN channel auxiliary factor 1)
- MTDH (metadherin)
- TMSB10 (thymosin beta 10)
- RPL35A (ribosomal protein L35a)
- EGFR (epidermal growth factor receptor)
- RAB2A (RAB2A, member RAS oncogene family)
- PTMA (prothymosin alpha)
- TFG (trafficking from ER to golgi regulator)
- IER3 (immediate early response 3)
- CALD1 (caldesmon 1)
- RBMS3 (RNA binding motif single stranded interacting protein 3)
- GARS1 (glycyl-tRNA synthetase 1)
- TSC22D2 (TSC22 domain family member 2)
- TGFBI (transforming growth factor beta induced)
- RAB1A (RAB1A, member RAS oncogene family)
- UBR5 (ubiquitin protein ligase E3 component n-recognin 5)
- FGFR1 (fibroblast growth factor receptor 1)
- YBX1 (Y-box binding protein 1)
- ALCAM (activated leukocyte cell adhesion molecule)
- EEF2 (eukaryotic translation elongation factor 2)
- FBN1 (fibrillin 1)
- ZNF292 (zinc finger protein 292)
- SQSTM1 (sequestosome 1)
- TAX1BP1 (Tax1 binding protein 1)
- ASAP1 (ArfGAP with SH3 domain, ankyrin repeat and PH domain 1)
- MT2A (metallothionein 2A)
- ANKRD11 (ankyrin repeat domain 11)
- RPL11 (ribosomal protein L11)
- RPL5 (ribosomal protein L5)
- IARS1 (isoleucyl-tRNA synthetase 1)
- TRIO (trio Rho guanine nucleotide exchange factor)
- TRAM1 (translocation associated membrane protein 1)
- EPS8 (EGFR pathway substrate 8, signaling adaptor)
- RPS19 (ribosomal protein S19)
- DSTN (destrin, actin depolymerizing factor)
- HILPDA (hypoxia inducible lipid droplet associated)
- GFPT1 (glutamine--fructose-6-phosphate transaminase 1)
- TPM4 (tropomyosin 4)
- RPS3 (ribosomal protein S3)
- RPLP1 (ribosomal protein lateral stalk subunit P1)
- ADAMTS6 (ADAM metallopeptidase with thrombospondin type 1 motif 6)
- PDE10A (phosphodiesterase 10A)
- RPL37A (ribosomal protein L37a)
- RPL28 (ribosomal protein L28)
- RPL7 (ribosomal protein L7)
- GOLGB1 (golgin B1)
- BHLHE40 (basic helix-loop-helix family member e40)
- B2M (beta-2-microglobulin)
- TTC3 (tetratricopeptide repeat domain 3)
- ADM (adrenomedullin)
- HERPUD1 (homocysteine inducible ER protein with ubiquitin like domain 1)
- RYBP (RING1 and YY1 binding protein)
- JARID2 (jumonji and AT-rich interaction domain containing 2)
- SERPINE2 (serpin family E member 2)
- WSB1 (WD repeat and SOCS box containing 1)
- CD109 (CD109 molecule)
- PTP4A2 (protein tyrosine phosphatase 4A2)
- CCNL1 (cyclin L1)
- DYRK1A (dual specificity tyrosine phosphorylation regulated kinase 1A)
- RPS20 (ribosomal protein S20)
- MATR3 (matrin 3)
- SEMA5A (semaphorin 5A)
- USP3 (ubiquitin specific peptidase 3)
- MYL9 (myosin light chain 9)
- COL6A1 (collagen type VI alpha 1 chain)
- CSDE1 (cold shock domain containing E1)
- COPB2 (coat protein complex I subunit beta 2)
- MKLN1 (muskelin 1)
- PFKFB4 (6-phosphofructo-2-kinase/fructose-2,6-biphosphatase 4)
- RLF (RLF zinc finger)
- GOLGA4 (golgin A4)
- RBFOX2 (RNA binding fox-1 homolog 2)
- RBPJ (recombination signal binding protein for immunoglobulin kappa J region)
- HYOU1 (hypoxia up-regulated 1)
- IRF1 (interferon regulatory factor 1)
- RPL12 (ribosomal protein L12)
- YWHAE (tyrosine 3-monooxygenase/tryptophan 5-monooxygenase activation protein epsilon)
- NEDD4L (NEDD4 like E3 ubiquitin protein ligase)

Set: Pentoxifylline_HS-578T
Pentoxifylline perturbation in HS-578T cell line (Tahoe Therapeutics)
